# MAP2K5 knockdown 96h HEPG2

Organism: Homo sapiens
Source: Enrichr library L1000 Kinase and GPCR Perturbations
Set type: genes differentially expressed after knockdown, knockout, mutation or overexpression of the named gene
Resource: https://clue.io/

Up-regulated or higher (300):
ZNF506, LOC257152, ALPG, CDK5R1, PPARD, KCNA10, GNB3, TEX28, PTCH2, PTPN1, FKBPL, ERC2-IT1, CYP2U1, CHRNA10, MAU2, ZNF696, SNTB2, DDX49, UNC5C, IQSEC3, CHAT, CC2D1A, KRTAP5-9, ZNF614, RRAGB,
PRY, MAST1, ZBTB7A, PCDHB1, MAML3, GABRA3, MTHFSD, GRIN2A, ZIC4, TRO, ZNF484, PRRG2, KLHL35, PRDM16, ZNF576, CACNB1, PAXBP1, H3C12, ZFTRAF1, DDX51, YY2, WRNIP1, RNLS, LOC100130741, ZBTB35,
INTS1, SLC52A1, PACC1, COL19A1, SUGP1, ALX3, HOXB8, ASMTL-AS1, PAWR, PRDM10, FUBP1, LOC100507284, LMX1B, WIZ, L3MBTL1, DHX34, TLX2, SLC66A1, P2RX3, GOLGA2P5, DCAF15, ADCYAP1R1, MAP3K13, LGALS13, CROCCP3,
NPY2R, ZNF235, PEX5L, CYP2A7P1, FARS2, HPS1, MARK2, IL1RAPL2, PCDHB6, SNAPC4, TREH, TNR, BICDL1, GRIK1, CPSF1, NPHP4, KRT38, RXRB, IGHG1, HMHB1, PDX1, UCP3, SZT2, DCAF13, EEF1AKMT2,
MYO15A, HUNK, SRGAP3, FAM76A, RPL37, BTG4, ARHGEF12, CCDC30, IL9R, RFX1, GMEB1, ZNF180, CYP2C19, LPAL2, EFR3B, H3C1, AANAT, RPS28, RALGPS1, GPR4, BCAP29, TEX13B, SP3P, OR10H1, MOCS3,
IFT38, OXT, ARPIN, CPSF6, HOXD9, SNX13, ADAM19, PLAAT2, RPS6, OR7C2, RRP15, HIF1A, CFAP410, TIAM1, SMG7, PLA2G2E, TUBB7P, EDN2, HPSE2, BTRC, MIP, AFF2, NFKBIE, HS6ST1, PRKG2,
TBX5, NGB, THAP3, NEU3, PPP1R37, LOC100272228, ARSD, SCNN1D, TBX6, BARX1, CROCC, FRS3, DOCK6, CSNK1E, KCNB2, GCK, CNGB3, TOP3B, CDK5R2, H3C3, RPS29, NKX6-1, ZNF821, GLP1R, SYT5,
ABO, GDAP1, MTNR1A, OR7E19P, DGKG, IFNA6, PLXNA2, HTR7, DBP, HNF4G, SSX7, HTR5A, ABCC8, POU3F4, GDAP2, AP4M1, USP49, NPPC, NDUFB7, H2AC15, SPATA31C2, RRH, ST7L, TAF6L, TAPT1,
MYH14, OR12D3, ZNF74, UNC13A, ZNF3, LIM2, LMTK2, OSBPL10, MKRN3, CHRNE, ZNF45, TRPM3, BTN2A3P, LZTS1, DYRK1B, RBM12, IKZF4, KIF26B, MAPK11, GRM7, RHO, ANKRD26, DIAPH2-AS1, CCDC82, GTF3C5,
LOC389906, MBL1P, ADM2, KPNA1, OSBPL7, PRDM12, TRD, IGH, ACVR2B, HCG9, ZNF197, ZBTB17, MON1B, CD6, GPR75, AMELY, PARD6B, IFT54, DRD2, TCP10L, EXD3, TSPY1, PRPF31, PSG11, FAM204A,
GNRHR, KLF12, FGF16, GPR32, IFT140, NEURL1, OBSCN, PHF2, PTPN21, FETUB, CRYBA4, SPAG11A, THRA, GNL3LP1, PHKA2, XIAP, PCDHB13, IGHA1, ESS2, KALRN, DTX3, LRRC40, AMOT, SLC26A1, CNKSR1,
TAF1, CDX4, NCR2, MTNR1B, H3C6, RECQL5, CNGB1, COQ8B, BIN3-IT1, TFDP3, BCAT2, LINC00474, ARMCX4, ARHGDIG, HES2, SARS2, ZNF500, IGSF9B, GNL1, C3orf36, HTR1E, CLEC4M, ZNF224, OR2H1, ZFP64

Down-regulated or lower (300):
PGM1, CDKN2D, NIF3L1, MEF2D, PPCDC, CRYBA1, SAR1A, UBOX5, COPB1, FOXB1, GP6, THRAP3, TEX264, ZNF208, NKX2-5, MRPS18C, FAM66D, B4GALT1, RAD51B, AHNAK, PSME2, YIPF4, H2AC18, HDAC3, LAMA1,
NUDT18, PRKAG1, SUN2, TCTN3, RPS20, NPPA, FAM120C, MASP2, AP4E1, OGFR, DHX57, SLC25A16, RXYLT1, TBL2, PGK2, ATP6V0B, ZNF384, HEXA-AS1, PTPRJ, ZNF234, CNOT1, ANGPTL7, HERC4, SARDH, RNF170,
ATRN, SPATA1, CDY1, RPS23, RAB9BP1, FKBP15, BABAM2, NUDT13, RMND5A, DPF1, LGALSL, ADCK2, CYB561D2, SLC35F6, ADRA1D, TAF7L, EFCAB11, VIPAS39, WDR33, RPS4Y1, TMED10, WWC2, CORO7, HTR1D, TMCO1,
SCN11A, MCRS1, GUK1, GPR135, AKAP7, NSL1, LINC00588, SMG7-AS1, PITX3, KCNJ12, SLC2A4, OPRD1, ST3GAL4, TMEM11, SOCS7, CNPPD1, PDXDC1, RPLP2, POLR2A, BCL7C, LRRC75B, ZNF710, DPY19L1P1, TRPM1, RNF2,
RPL19, PRLR, DGUOK, KCTD2, SF3A1, ADAMTS8, B4GALT2, RPS7, NENF, NYX, FBXO24, WTAP, AGFG2, MRPL41, GNAS, STAMBP, TMEM94, PCMT1, CSF2, PIWIL2, B3GALT1, DNAJB12, NDUFAF5, UBB, ING2,
NUDT7, GPR31, ZNF467, PADI4, CAPN11, RPS3A, STAT6, GOLGA3, ULBP1, EIF3A, GREB1, SQSTM1, MBD2, ENTREP3, MYEF2, SCN7A, CNNM1, ST7, SLC11A2, DNPEP, SEPTIN2, ULK2, GEMIN2, NDST1, NAGLU,
XCR1, CCNI, SLC38A12, COQ6, FLJ20712, F10, PLEKHH3, RPL9, SEC23IP, RAD17, FNDC4, UBE2L6, GCC1, OLAH, ARHGAP1, ZNF460, RPLP1, VDAC3, TMEM248, ABI2, CPS1-IT1, TRGV5, TOE1, TMED9, RPS15,
SYMPK, PIN1P1, BTF3, SLC49A3, REEP2, TXNRD3, FOXC2, MINDY1, IDI2-AS1, RPS27A, ANXA7, ANGEL1, YY1, DDB2, SLC30A5, BNIP3L, BRCA2, NOP14-AS1, SLC12A4, TMEM214, CYP20A1, GSK3A, WASHC3, ARCN1, HTT,
SND1, ETFB, RPL41, RDH11, LHX5, ZNF839, CTDNEP1, SUPT6H, MAP2K5, MRPL24, CYREN, NIN, TRAPPC12, COMMD10, PPIA, H2BC13, FAM149B1, PTENP1, PYGO1, ZMYM6, THAP9, HDLBP, RHEB, HMGXB3, CCDC85C,
TMEM254, FOXD3, GGNBP2, BEST1, MTSS2, TOMM70, RETREG2, CDC25C, FOXD2, DKFZP434A062, APAF1, PLCB2, CCT8L2, SLC45A2, CAPN10, CZIB, ADRB1, ABCB11, SPAG7, IFT20, DUS2, REEP5, LPAR4, DHRS7B, SYDE1,
METTL25B, HS3ST3B1, MINAR1, CLTC, P2RX2, SLCO5A1, TRMT9B, ARL1, TUFM, PSME1, MANBA, TNFRSF13B, DRD3, POLDIP2, GBF1, SLC39A1, BRD7P3, LOC100507619, PLPPR2, PPP4R4, EEF1A1, CEBPB, SEC24D, HERC2P3, OAZ3,
GLP2R, ATXN2L, RPLP0, ATP6V0A2, SETD3, MAPKAPK5-AS1, DHRS12, VDAC2, KDM4D, GDF15, CT62, MSH3, DGKE, PRKCD, OR3A2, MLH3, PPP1R7, RPSA, DPH5, HADHA, RPL39, NT5M, DDX50, UFSP2, TOMM22
